Organism: Homo sapiens
Source: Enrichr library HDSigDB Human 2021
Set type: gene signatures collected for Huntington's disease research
Resource: https://www.hdinhd.org/

Genes (10):
- COL11A1 (collagen type XI alpha 1 chain)
- CPNE2 (copine 2)
- CTTNBP2 (cortactin binding protein 2)
- GAL3ST1 (galactose-3-O-sulfotransferase 1)
- IQGAP2 (IQ motif containing GTPase activating protein 2)
- SLC22A3 (solute carrier family 22 member 3)
- SVEP1 (sushi, von Willebrand factor type A, EGF and pentraxin domain containing 1)
- TAC3 (tachykinin precursor 3)
- VIP (vasoactive intestinal peptide)
- VWDE (von Willebrand factor D and EGF domains)

Set: Neuronal Community 6 Gene Signature PMID26060301
Study: PMID:26060301
